BRD-K04219533
Homo sapiens, Harmonizome dataset LINCS L1000 CMAP Chemical Perturbation Consensus Signatures

Set type: small molecule perturbation
Association: gene-small molecule associations by differential expression of gene following small molecule perturbation
Measurement: gene expression by L1000 assay

Increased expression (158):
UBAP2L, POGK, HSPB1, RBM47, DAZAP1, CAPNS1, U2AF2, PFN1, GNG5, ADCY7, EIF4H, MYO7A, TBCB, FNDC3B, DPP3, CDC50A, FTSJ1, HMGA2, CTNNA1, MECR, MSN, AAMP, DHX9, EIF4B, PDCD6IP,
PEA15, LRP5, HSPA4, PPP1R14B, DOCK1, ARMCX2, RTN4, MAGEA10, ELK1, FUS, RND2, SERPINH1, LASP1, GABBR2, SEPTIN9, RPS6KA4, CAPG, DOCK10, SOCS1, PODXL, HNRNPU, RAB5C, PHACTR2, HMGA1, INPPL1,
CDK4, EHD2, LINC01963, GRAMD2B, DDX19A, HDGF, ACTN4, HIF1A, LIMK1, GBE1, EP400, PDAP1, PPP1R13L, KCNN3, IQSEC2, CLNS1A, FLVCR2, CCT5, PPP2CB, UFC1, PXN, FOXL2, DARS1, DHX38, ATP8B2,
FANCL, TNPO3, TMEM43, VPS13D, FHL3, PIEZO1, ATP2B4, MED1, PAPPA, GLIPR1, COX8A, ASTN1, DDAH2, CD1A, ADAM5, PSMC4, CPEB1, STEAP3, PRCC, U2SURP, LRFN4, UNC119B, SLC29A1, MACF1, RASA3,
SNORA21, NCOR2, GDF5, CERS2, CSDE1, PPME1, DNM2, PTBP1, STAT6, MYH9, CHMP2A, DDB1, STIP1, SNHG14, GANAB, PYCR1, NUP205, YWHAH, DLG5, TGFB1, DNASE2B, LIMCH1, DDX3X, CAD, ATP5MC2,
TCERG1, KCNN4, TAGLN2, CTDNEP1, BCKDK, ANXA6, CYFIP1, TMEM147, MYO1C, PLOD1, HSP90AB1, MMS19, PLP2, ALDH3B1, CDC42BPB, WHR1, NMT1, SSRP1, ZFPL1, SENP3, TCIRG1, USF2, TPCN1, ACLY, DNMT1,
CER1, CD59, CWC25, PTPRF, RGL2, MAP1B, PLEC, TIMP4

Decreased expression (159):
SOCS2, MRPS31, CORIN, EPYC, YPEL1, GFOD1, PAGE4, XPO4, FKBP14, NDUFA9, HSD11B1, PCMT1, CCDC25, GMPR, TSNAX, KCNAB1, SLC67A2, AQP9, FKBP1B, TNFAIP6, CCN4, BEST1, SEPHS2, IFIT3, HP,
C1QTNF3, OMD, MIA3, RBFOX1, NDUFA8, BMP5, ANGEL2, GTF3A, CXCL6, PSPC1, RSAD2, FBXO3, IGF1, FECH, PLEKHF1, IFI27, PRM1, SPAM1, PCK1, ANO3, HOXD3, CYP4F2, PTGDS, SP4, EDNRA,
RLN2, GNLY, ORC5, SHOX2, PARPBP, HERC5, OBI1, NUP58, MAN2A2, ADIRF, AGO4, NENF, HTR2B, GUCY1B1, RASL11B, AMACR, IL33R, UPK1A, ZFYVE16, CPN2, SLC6A12, LANCL1, ADRB2, COL16A1, MMP10,
HUS1, SLC25A30, DCN, SAR1A, PAH, EPHA3, IP6K2, C1orf174, SYNGR1, GNAL, RLN1, FRZB, HBQ1, TRAPPC2, SERPINC1, MICU2, MIPEP, RDH14, ZMPSTE24, ZHX2, MME, TUT7, CCN6, STK10, CILP,
SLC44A4, NOX4, F10, TFR2, COX16, RGS14, PTPRD, SLC2A2, RBMX2, SLC12A1, CCDC69, LRRC49, CADM1, CDK8, SNRK, IL1R1, TBC1D8, RLIG1, HMMR, CCNB2, MMP13, CSTF1, SNCA, ROBO1, FBLN1,
TRAIP, RORA, TMEM62, TIMM17B, PYROXD1, TEX264, DACH1, OGN, NAT1, COMP, GJA5, DUT, KCNMB2, LIN7A, DES, GPM6B, LIPC, SEMA3F, CAMKK2, CKAP2, SRD5A3, LOC283683, HOXD1, HERC6, C21orf91,
SHCBP1L, CRTAC1, CDR1, HAGH, SPON2, MT1M, AMBP, PDLIM5, SMIM7
